# Screen Isoginkgetin Blocks Elongation GSE86857 2

Organism: Homo sapiens
Source: Enrichr library RNAseq Automatic GEO Signatures Human
Set type: genes differentially expressed between conditions of a GEO RNA-seq study

Up-regulated or higher (250):
CTNNA1, SNRPD2, PLLP, PCNA, CALR, RPS27, RPL36, GNAS, TMEM106C, SNU13, UQCRB, UQCRQ, ACTG1, TUBA1B, UQCRH, EEF1G, TLN1, NDUFS5, PEBP1, CYCS, NUCKS1, ARL6IP1, PRDX6, UBB, EIF3I,
XRCC5, ATP5F1B, LDHB, RPL7, RPL35A, ATP5PO, H4C11, CMPK1, JTB, PGK1, NQO1, TARS1, RPS7, COPZ1, RPL24, NACA, HNRNPC, ST13, IL6ST, RPL30, RPL41P2, RPS15, NME2, RPL18, TM9SF2,
RPL6, RAN, TRMT112, H2BC11, COXFA4, EEF1A1, RPS23, ENO1, CD63, HINT1, CNBP, TMSB10, TPI1, COX5B, NCOA4, SERF2, RPS5, SUMO2, LITAF, SF3B1, CAPZA1, SUMO1, FKBP9, CD59, RPL26,
H4C3, TKT, PRDX2, ICMT, H3-3A, GNS, CFL1, RPL10A, CLIC1, MORF4L2, CTNNB1, RPS14, RHOA, S100A4, ATP5F1A, EIF3E, CLTA, DDOST, CALM2, LAMP1, DHFR, HDLBP, RPL34, ATP5PD, RPL15,
HMGB1, YBX1, PPIB, RPS19, COX6B1, RPS25, VIM, SRP9, PPP1CB, RPS17, RPS3, RPL11, PFN1, GLO1, SURF4, C1QBP, OAZ1, FBN1, TRIM16L, SEPTIN2, RPS27A, RPL9, ATP5PB, B2M, RPS21,
RPS26, SMC2, PTMA, YWHAQ, BZW1, PSMA7, TMED10, H2BC17, ATP5MC2, FEN1, RPS9, RPL35, PRDX1, UBC, H2BC12L, ARF1, GANAB, HSPD1, GOLPH3, TMSB4X, LTAP1, SCRN1, RPL37A, RPS24, TM7SF3,
P4HB, RAB31, STT3B, GDI2, PSAP, EIF4B, STMN1, RPS12, MTPN, TCP1, CDC42, ELOB, RPS4X, PRDX5, FTL, RPS10, FTH1, PAIP1, METTL9, RPLP0, TAGLN2, RPL19, PRKAR1A, BASP1, LMAN1,
SLC25A3, RPL37, TUBB, PGAM1, MRPL37, XRCC6, COX6A1, CCT5, SSR4, OXCT1, UQCRC2, SCARB2, TXN, CSDE1, SUB1, CCNG1, PSMB6, RPL29, NONO, TMED2, GSTP1, TAF9, UBA52, BTF3, ITGB1,
CHCHD2, PPA1, PGRMC1, S100A6, COX4I1, BTBD3, VMA21, STRAP, PSMB3, STAG2, RPL27, PDCD6, HLA-B, RPL8, EIF1AX, PPIA, RPL31, GHITM, H1-2, RPL36A, RPL39, RPRD1A, RPS15A, MAN1A2, MIF,
DNAJA1, TMBIM6, PTP4A2, CALM3, RPS6, SEPTIN7, UQCRC1, CYC1, SRSF1, KDELR2, ANXA5, ARPP19, EIF4H, GLUD1, LSM4, H2AZ1, H2AC14, FAU, GAPDH, BSG, ATP6V1A, RRM1, RDX, RPL9P8, CANX

Down-regulated or lower (250):
ABCC2, AC006509.7, ACAP1, ACTL10, ADCY9, ADGRE2, AFG3L1P, AKAP13, ANGEL1, AP000347.2, APC2, ARRDC1, ARSD, ATXN2, ATXN2L, ATXN3, AUP1, B3GNT7, BICRA, BMP5, BMS1P1, C10orf95, C19orf48P, C4orf36, C8orf58,
CARD14, CARD9, CBS, CCDC144A, CCDC169, CCNL1, CDC5L, CECR7, CFAP54, CHERP, CHST12, CLK3, CMIP, COX7C, CSAD, CSKMT, CSPG4P12, CTC1, CUL9, CYSLTR1, DBP, DDX12P, DDX39B, DENND4B, DGCR8,
DIPK1B, DKC1, DMKN, DNAI7, DNAJB12, DNASE1, DND1P1, DRC9, EIF4A1, EIF4A2, EML2, EP400, ESRP2, FANCA, FASTKD4, FCGR2B, FLRT1, FLT1, FSD2, GAREM2, GNL3, GRAMD4P3, GRM6, GUCY2EP, HERC2P3,
HHLA1, HIF3A, HINFP, HINT3, HNRNPH3, HSPA8, HTN1, JAM3, KCNC4, KDM6A, KLC2, KLHL31, KLLN, KLRK1, KMT2D, LMOD3, LMTK1, LOC102724594, LRRC37A3, LRRC37A4P, LRRK1, LTO1, MAP1LC3B, MCMDC2, MIDN,
MST1R, MT-ND1, MT-ND2, MT-ND4, MT-ND5, MT-ND6, MTATP6P1, MTND1P23, MTND4P12, MTND4P24, MTND5P11, MYH11, NAV3, NBPF10, NBPF9, NEUROD2, NOP53, NOP56, NUTM2HP, PARP15, PCNT, PCNX3, PCSK6, PDE11A, PHB2,
PHLPP2, POLH, POLR2J3, POLR3A, POM121C, PPRC1, PRDM12, PRDM15, PRSS12, PRTG, PTCH2, RABGGTB, RACK1, RANBP1, RASEF, RBMX, RDH16, RGL3, RGS16, RP1-179P9.3, RP1-76C18.1, RP11-101O6.2, RP11-10O17.1, RP11-1348G14.6, RP11-252A24.2,
RP11-354K4.1, RP11-47I22.4, RP11-488L18.4, RP11-677M14.6, RP5-1065J22.4, RPL10, RPL12P16, RPL13, RPL13A, RPL17, RPL18A, RPL21, RPL22L1, RPL23, RPL23A, RPL27A, RPL3, RPL32, RPL4, RPL5, RPL7A, RPS11, RPS13, RPS2, RPS20,
RPS3A, RPS6KA6, RPS8, RPSA, SBK1, SCUBE3, SCYL3, SDHAP1, SEMA4D, SERINC4, SETD1A, SETD1B, SETD6, SFT2D3, SHF, SHISA9, SHOX, SIAE, SLC12A3, SLC25A45, SLC27A1, SLC4A1, SLC4A1APP1, SLC60A2P1, SLFNL1,
SMG1P1, SNHG32, SNHG33, SPATA17, SPINK9, SPPL2B, SRGAP1, STAG3L2, SUDS3P1, SULT1B1, SUZ12P1, SYT14, TACR2, TAF1D, TAS1R3, TBX3, TEKTIP1, TENT4A, TFAP2A, TICRR, TMC5, TMEM107, TMEM214, TNPO2, TPT1,
TRMT5, TRPM4, TSC22D2, TSPAN14, TSPAN7, TTC16, TTI2, UNC13A, USP4, USP49, VSIG10L, WDPCP, WDR74, WFIKKN1, ZDHHC23, ZFP36L2, ZNF333, ZNF347, ZNF354B, ZNF397, ZNF431, ZNF432, ZNF638, ZNF688, ZNF75A

Study: GSE86857
